Organism: Homo sapiens
Source: Enrichr library LINCS L1000 Chem Pert
Set type: genes differentially expressed after treatment with a drug or compound
Resource: https://clue.io/

Up-regulated or higher (112):
- AASS (aminoadipate-semialdehyde synthase)
- ABCA4 (ATP binding cassette subfamily A member 4)
- ABL1 (ABL proto-oncogene 1, non-receptor tyrosine kinase)
- ADH5 (alcohol dehydrogenase 5 (class III), chi polypeptide)
- AGK (acylglycerol kinase)
- ALDH1A3 (aldehyde dehydrogenase 1 family member A3)
- AMZ2 (archaelysin family metallopeptidase 2)
- ANKRD10 (ankyrin repeat domain 10)
- ANKRD17 (ankyrin repeat domain 17)
- ANXA11 (annexin A11)
- ANXA4 (annexin A4)
- APOE (apolipoprotein E)
- APPBP2 (amyloid beta precursor protein binding protein 2)
- AQP5 (aquaporin 5)
- ARF6 (ARF GTPase 6)
- ATAD2 (ATPase family AAA domain containing 2)
- ATP2C1 (ATPase secretory pathway Ca2+ transporting 1)
- ATP6V0E2 (ATPase H+ transporting V0 subunit e2)
- BAX (BCL2 associated X, apoptosis regulator)
- BBX (BBX high mobility group box domain containing)
- BSPRY (B-box and SPRY domain containing)
- C2orf42 (chromosome 2 open reading frame 42)
- CACNG4 (calcium voltage-gated channel auxiliary subunit gamma 4)
- CACNG5 (calcium voltage-gated channel auxiliary subunit gamma 5)
- CALD1 (caldesmon 1)
- CALM3 (calmodulin 3)
- CAMK2B (calcium/calmodulin dependent protein kinase II beta)
- CAPN10 (calpain 10)
- CASP6 (caspase 6)
- CBX4 (chromobox 4)
- CCL25 (C-C motif chemokine ligand 25)
- CCNA2 (cyclin A2)
- CD6 (CD6 molecule)
- CDC25B (cell division cycle 25B)
- CDHR1 (cadherin related family member 1)
- CELF3 (CUGBP Elav-like family member 3)
- CFH (complement factor H)
- CLEC16A (C-type lectin domain containing 16A)
- COL10A1 (collagen type X alpha 1 chain)
- COL1A1 (collagen type I alpha 1 chain)
- COPZ2 (coat protein complex I subunit zeta 2)
- CRKL (CRK like proto-oncogene, adaptor protein)
- CYLD (CYLD lysine 63 deubiquitinase)
- CYP46A1 (cytochrome P450 family 46 subfamily A member 1)
- DCTD (dCMP deaminase)
- DERA (deoxyribose-phosphate aldolase)
- DGCR11 (DiGeorge syndrome critical region gene 11)
- DHRS2 (dehydrogenase/reductase 2)
- DICER1 (dicer 1, ribonuclease III)
- DNAAF2 (dynein axonemal assembly factor 2)
- DPM2 (dolichyl-phosphate mannosyltransferase subunit 2, regulatory)
- DPP3 (dipeptidyl peptidase 3)
- DUS1L (dihydrouridine synthase 1 like)
- ECH1 (enoyl-CoA hydratase 1)
- EDA (ectodysplasin A)
- EGFR (epidermal growth factor receptor)
- EML3 (EMAP like 3)
- ERLIN1 (ER lipid raft associated 1)
- ESR1 (estrogen receptor 1)
- FAM168B (family with sequence similarity 168 member B)
- FN1 (fibronectin 1)
- GCFC2 (GC-rich sequence DNA-binding factor 2)
- GLO1 (glyoxalase I)
- GPR107 (G protein-coupled receptor 107)
- GTPBP1 (GTP binding protein 1)
- HCG4 (HLA complex group 4)
- HCG4B (HLA complex group 4B)
- HDAC6 (histone deacetylase 6)
- HDGFL3 (HDGF like 3)
- HERC4 (HECT and RLD domain containing E3 ubiquitin protein ligase 4)
- HIGD1B (HIG1 hypoxia inducible domain family member 1B)
- HLA-C (major histocompatibility complex, class I, C)
- HNF4G (hepatocyte nuclear factor 4 gamma)
- HNRNPA3 (heterogeneous nuclear ribonucleoprotein A3)
- HOMER2 (homer scaffold protein 2)
- HSP90B1 (heat shock protein 90 beta family member 1)
- HSPH1 (heat shock protein family H (Hsp110) member 1)
- IL13RA1 (interleukin 13 receptor subunit alpha 1)
- ISG20L2 (interferon stimulated exonuclease gene 20 like 2)
- ITPR1 (inositol 1,4,5-trisphosphate receptor type 1)
- JUN (Jun proto-oncogene, AP-1 transcription factor subunit)
- KLHL21 (kelch like family member 21)
- LAP3 (leucine aminopeptidase 3)
- MAP3K7 (mitogen-activated protein kinase kinase kinase 7)
- MELK (maternal embryonic leucine zipper kinase)
- NOTCH1 (notch receptor 1)
- NREP (neuronal regeneration related protein)
- PCGF2 (polycomb group ring finger 2)
- PHGDH (phosphoglycerate dehydrogenase)
- PLCE1 (phospholipase C epsilon 1)
- POU5F1P4 (POU class 5 homeobox 1 pseudogene 4)
- PPP1R17 (protein phosphatase 1 regulatory subunit 17)
- PRG4 (proteoglycan 4)
- PRKAR1A (protein kinase cAMP-dependent type I regulatory subunit alpha)
- PRKAR1B (protein kinase cAMP-dependent type I regulatory subunit beta)
- PSMA2 (proteasome 20S subunit alpha 2)
- PSPH (phosphoserine phosphatase)
- PTK2B (protein tyrosine kinase 2 beta)
- PWP1 (PWP1 homolog, endonuclein)
- RAD51C (RAD51 paralog C)
- REG1CP (regenerating family member 1 gamma, pseudogene)
- RHO (rhodopsin)
- RHOA (ras homolog family member A)
- RHOV (ras homolog family member V)
- SIRT3 (sirtuin 3)
- SORBS3 (sorbin and SH3 domain containing 3)
- SPAG7 (sperm associated antigen 7)
- SYNGR3 (synaptogyrin 3)
- TFDP1 (transcription factor Dp-1)
- TLCD3A (TLC domain containing 3A)
- ZBTB3 (zinc finger and BTB domain containing 3)
- ZNF586 (zinc finger protein 586)

Down-regulated or lower (58):
- CPNE6 (copine 6)
- MYO1F (myosin IF)
- ARSD (arylsulfatase D)
- CALM1 (calmodulin 1)
- CHST3 (carbohydrate sulfotransferase 3)
- ENDOU (endonuclease, poly(U) specific)
- PLPP3 (phospholipid phosphatase 3)
- CD4 (CD4 molecule)
- COPB2 (coat protein complex I subunit beta 2)
- RIPOR1 (RHO family interacting cell polarization regulator 1)
- BLMH (bleomycin hydrolase)
- ABCC8 (ATP binding cassette subfamily C member 8)
- TM4SF1 (transmembrane 4 L six family member 1)
- IL27RA (interleukin 27 receptor subunit alpha)
- DTX2 (deltex E3 ubiquitin ligase 2)
- PKIG (cAMP-dependent protein kinase inhibitor gamma)
- MAPKAPK2 (MAPK activated protein kinase 2)
- CCDC144A (coiled-coil domain containing 144A)
- ALDOA (aldolase, fructose-bisphosphate A)
- IL21R (interleukin 21 receptor)
- ARHGAP25 (Rho GTPase activating protein 25)
- OR10J1 (olfactory receptor family 10 subfamily J member 1)
- PLS1 (plastin 1)
- AGGF1 (angiogenic factor with G-patch and FHA domains 1)
- CAPNS1 (calpain small subunit 1)
- TLE6 (TLE family member 6, subcortical maternal complex member)
- KAZALD1 (Kazal type serine peptidase inhibitor domain 1)
- CTNNA1 (catenin alpha 1)
- LAMA3 (laminin subunit alpha 3)
- FBN2 (fibrillin 2)
- DUSP7 (dual specificity phosphatase 7)
- ABCG1 (ATP binding cassette subfamily G member 1)
- RBPMS (RNA binding protein, mRNA processing factor)
- PTK2 (protein tyrosine kinase 2)
- CAPG (capping actin protein, gelsolin like)
- ITGB4 (integrin subunit beta 4)
- CACNB2 (calcium voltage-gated channel auxiliary subunit beta 2)
- IL16 (interleukin 16)
- BNIP3L (BCL2 interacting protein 3 like)
- CCN2 (cellular communication network factor 2)
- ALDH7A1 (aldehyde dehydrogenase 7 family member A1)
- CYP11A1 (cytochrome P450 family 11 subfamily A member 1)
- PLEKHH3 (pleckstrin homology, MyTH4 and FERM domain containing H3)
- TMT1A (thiol methyltransferase 1A)
- TALDO1 (transaldolase 1)
- EPRS1 (glutamyl-prolyl-tRNA synthetase 1)
- HNRNPH2 (heterogeneous nuclear ribonucleoprotein H2)
- FAM234B (family with sequence similarity 234 member B)
- GFPT1 (glutamine--fructose-6-phosphate transaminase 1)
- ASPN (asporin)
- FZD7 (frizzled class receptor 7)
- ANAPC5 (anaphase promoting complex subunit 5)
- ASB4 (ankyrin repeat and SOCS box containing 4)
- GMDS (GDP-mannose 4,6-dehydratase)
- AGER (advanced glycosylation end-product specific receptor)
- ERVMER34-1 (endogenous retrovirus group MER34 member 1, envelope)
- TANC2 (tetratricopeptide repeat, ankyrin repeat and coiled-coil containing 2)
- CTBP2 (C-terminal binding protein 2)

Gene list: CPC014 VCAP 6H-stock1n-27488-10.0
